BRD-K02180800
Homo sapiens, Harmonizome dataset LINCS L1000 CMAP Chemical Perturbation Consensus Signatures

Set type: small molecule perturbation
Association: gene-small molecule associations by differential expression of gene following small molecule perturbation
Measurement: gene expression by L1000 assay

Increased expression (210):
ATOSB, EEF1A2, TUBG2, MAP3K3, PACSIN2, CACNA1I, PLXNB2, SH3BGRL3, DPEP2, CHMP1A, NRXN2, RNF24, SUSD4, LMAN2L, SPECC1L, CYB5R3, DGKA, CELSR3, ITGA5, GLOD4, NAGK, GRK3, ALAS1, PRR13, CCDC22,
UXS1, ARNT2, KIF22, ASB1, ASCC2, SLC2A6, HPCAL4, SPATA2L, PLAAT1, SLC35A2, UBA1, DUSP26, ADGRB2, STK38, NADK, CDK16, GOLGA3, KLF10, PREB, COLGALT1, PKD1, FAM131A, HAGH, FKBP4, IQSEC2,
EGF, ATP6V0C, PPP2R5B, GTPBP1, TUBA1A, UBE2O, RNF40, RAB11FIP5, KATNB1, DPF1, ACADVL, EFHD1, NOL3, P3H2, RGP1, MINK1, HPS4, MKRN1, CENPT, CAMTA2, ZRSR2, FXYD7, HS3ST3B1, PEX11A, HIF1AN,
PIP5K1C, DGS2, INPP5K, ZDHHC8BP, C1QTNF1, SLC17A7, KCNJ4, RNF41, TSN, BSN, AHDC1, SLC4A3, PLEKHB2, KLHL36, INSL6, SCPEP1, TOM1, ADRB2, ICAM5, SBF1, KPNA6, IER2, POLR2A, SCARB1, CDON,
DUSP9, TMEM158, WFS1, CKAP4, WWP2, PLOD1, ULK1, SREBF2, PDE2A, ATP6V0D1, LMBR1L, PLA2G15, GMPPA, AP2A2, SLC6A9, DOC2A, NARF, EHBP1L1, DDI2, CACNG4, PTPRF, BAIAP2, ADCY2, HPCAL1, XRCC6,
OTUD7B, PHKG2, GFOD2, SEMA3E, SUN2, KIAA0513, CNKSR2, MEGF6, NDRG1, JPH2, ATG4B, SLC25A20, OSBPL2, IGLL1, ILKAP, KCNH1, SLC25A44, NUDC, PLXND1, FAM169A, COL9A1, PIMREG, CACNA1C, TUFT1, TOR3A,
RANGAP1, OR7A17, SUSD5, SEC14L1P1, FKBP1A, RUBCN, AMPD2, BNIP3L, NUP214, SLC16A10, GRIN2B, YIPF3, CABIN1, TBX1, MRM3, KCTD13, MATCAP2, EIF2AK2, GNAZ, GPKOW, KLF11, CDIPT, MMP20, GOLM1, PIM1,
SH3TC1, MID1IP1, THAP7, IGF2BP2, UBE2L3, MICA, SLC30A4, CBX7, MYOM2, SLC9A1, RETREG3, ARHGAP33, GPATCH1, ANKEF1, VPS37B, PHKA1, FNBP1L, RNF216, BORCS6, G6PD, PNPLA6, AUP1, TMPRSS2, BDNF, ATP6AP1,
POU2F3, ARHGEF4, GCAT, IRF3, PSEN2, PLA2G5, ZNF440, IMMT, SLC25A22, FLII

Decreased expression (227):
NNT, PCLAF, RBM19, CCNG1, PURA, SEM1, MRPS30, CD53, SDHD, SNTB1, PFDN1, DCTN6, TMEM126B, ZBTB1, CCKAR, EEF1E1, ZBTB35, SCP2, PPA1, ARMC1, CD48, PIGC, SLC41A3, CZIB, ZNF33B,
CMAHP, DHFR, FBRS, PAX8, LRRK1, FGA, TNPO2, SMIM8, MAIP1, RGS1, NMD3, CD69, VWA8, AKAP8, PTPRM, NSA2, PFDN4, CAPN7, SIAH1, TMEM267, IFT88, CD80, RSRC1, WASHC5, STARD13,
CEP41, MLLT10, CUL2, GSTCD, DYNC1LI2, B9D1, SPATS2L, UBE2D2, IER3IP1, YAF2, RPS8, FGL1, ADAMTSL3, CDH6, CRBN, MRPL42, RPL35A, AASDHPPT, DLAT, RPS27L, RWDD3, MRPL48, SUCLG2, POLA1, RBBP8,
XRCC4, RPS17, DARS2, KIF5B, PCDHB11, RPL24, RPL5, RDX, HOXA11, LAIR2, GABPB1, ARGLU1, TEFM, NPM1, ZWILCH, METAP2, ZNF22, TTC33, PSMA3, SUMO4, TSPAN12, DNAAF2, VAV3, MRPL34, PSMA2,
MCM4, PDSS1, COPS2, ARHGAP15, SNRPD1, RPL26L1, CREB3L1, SOS1, CHCHD3, AIM2, MCTP2, EXTL2, OSGEPL1, NDUFAF4, PTS, RPS3, SMAD7, ABHD17B, POLR1F, MSH3, TPRKB, RBM7, GML, PPP4R3A, NFKB1,
URI1, HIKESHI, TASOR, CDYL, DCTN4, RNF128, LCP2, PSMD10, PSMG2, CCDC28B, BTBD1, APEX1, SLC39A6, BAG2, STRN3, KCNJ8, FBN1, ZSWIM1, ST20, CLK4, UIMC1, HOXA10, UNC45A, FAIM, ZNF277,
HTR2B, COMMD10, SLC26A2, SLCO2B1, WAC, CD58, OR1D2, ZBTB25, SKAP1, HDGFL3, GTF2A2, MRPS28, DNAJC24, TMEM260, GLMN, TRIM66, MFF, E2F8, RHOH, CYTIP, HINT1, HDC, TUT4, PAIP1, AGPS,
COA4, FZD4, PSG7, CD84, NTAQ1, POLI, P2RY6, CREBZF, RC3H2, STAU2, PPT2, PIGP, SLC27A2, MATR3, RPS6, PRDM1, KPNA3, ACOT13, TXNL1, ACYP1, SET, WDR48, RTP4, GTPBP8, RSL24D1,
NDUFS4, BPIFA1, GCNT1, TSPAN6, MTRF1, CEACAM5, MAPK6, STXBP6, MLLT11, RPL26, PIBF1, MSH2, HTR1F, RNGTT, ST6GALNAC2, LMAN1, DELE1, PDE4D, PROS1, ING3, EIF3H, PECR, TOGARAM1, PCDHB12, HPSE2,
RPL35, TRMT11
